LJP006 LNCAP 3H-MK-2206-0.12
Homo sapiens, Enrichr library LINCS L1000 Chem Pert

Set type: genes differentially expressed after treatment with a drug or compound
Resource: https://clue.io/

Up-regulated or higher (36):
APLP2 APOD AXIN1 AZGP1 CSGALNACT1 CXADR CXCL12 DST EPS8 FBN1 GBP2 GJA1 GULP1 HERC6 KRT14 KRT18 KRT6B KRT7 LRP4 MFAP3L NELL2 NFIB OXTR PBX1 PCNA
PERP SCGB2A2 SFRP1 SLC5A6 SPARC TACSTD2 TFPI THBS2 TP63 TPD52L1 WASHC4

Down-regulated or lower (13):
NFATC3 COMP FRZB CKB AGR2 CD24 IGKV1-5 SERPINB1 PMAIP1 JMJD6 ASS1 ELN MAT2A
